GSE168807_0_v_7_dnmt3a_mouse
Mus musculus (genes given as human orthologs), Harmonizome dataset RummaGEO Gene Perturbation Signatures

control restricted progenitor rna seq strain c57bl/6 wild type age 8 weeks cre driver vav pbs vs dnmt3a ifng hematopoietic stem cell rna seq strain c57bl/6 ko age 8 weeks cre driver vav hsc (RummaGEO, )

Study: GSE168807
Link: https://rummageo.com/term-search?q=GSE168807
Set type: gene perturbation
Association: gene-gene perturbation associations by differential expression of genes across RNA-seq samples from NCBI GEO
Measurement: gene expression by RNA-seq

Increased expression (1246):
NXPE2, COQ8A, GATA1, UNC45B, IKBKE, ADGRG2, SEPTIN8, ATP7B, TAP1, YPEL4, RAPH1, LRRK1, LZTS1, RIGI, GPRASP1, NID2, HOXA3, MAS1, SLCO2A1, MYH15, MCUR1, NAP1L2, RTKN, OTUB2, ALX4,
TRAF1, SYTL5, GCNT1, CDHR4, SH3GLB1, NCAM1, TSPO2, CCDC60, SDC2, ITGA6, SCRN1, PCDH7, AGPAT4, PRUNE2, TCF20, TINAGL1, CDK12, ISG20, DLL4, ABCG4, PTAR1, MLPH, RIPOR3, TPST1, MORC4,
TRPM6, PLSCR2, C11orf52, PLIN2, CTNND1, NSUN4, CLDN12, MROH1, PLAAT3, SLCO5A1, DGKH, RORC, SCFD1, AGTR2, KMT2A, PODXL, IL12RB1, ISL1, SPATS2L, MOV10, SH3BP5, SLC17A8, SMTNL1, CCDC136, PWWP3B,
FLI1, FLT3LG, MTMR11, MORC1, MXRA8, RNF14, FLOT2, PARP9, IRF7, TLE6, TCAF1, ZBTB10, RHOJ, RLIM, AQP1, AMIGO2, GADD45G, ASCC3, KAT2B, LANCL3, PYROXD2, RAB11A, XAF1, PRSS50, PTTG1IP,
C1RL, SMARCA1, PTGS1, DRC8, NLGN3, CCSER2, FITM1, CLSTN3, FLYWCH2, LGALS3BP, NFKBIA, PPP4R4, RNF217, TMEM150A, CNTN1, GPR155, PDE8A, CRIM1, GRHL1, OAT, CREBRF, IFT172, EVI5L, PFKP, ACSBG1,
ABTB2, PPP1R16B, BLTP2, CHGB, FZD3, ART3, PLA2G4C, IGSF10, DNAJC3, JAK2, OSBPL9, ECE1, GFI1B, RC3H2, TNK1, CLEC1A, REEP2, GANC, FGD6, TAF9B, SFRP1, PSMB9, FGFR3, NAP1L3, MANSC1,
PCMTD1, CEMIP2, PABPC4L, VPS54, ERMAP, GPRASP2, TIMP3, FCHO2, PARD3B, CST6, GNA13, DENND2B, KLF9, CFAP300, CYTH3, SULT1A1, EPOR, MVP, LBHD2, AMT, RNF208, COX4I2, ZFYVE9, CHST2, PTPN13,
CAPN5, SHISA9, MINDY1, DUSP8, PGGT1B, CC2D2A, HRH2, CLEC1B, TSC22D3, UGT8, FUT8, RBPMS2, TMEM140, AK1, IMPACT, LGALS9, OAS3, USP18, ESAM, LY75, NOC4L, RARB, ANXA5, PDZK1IP1, EHD2,
FRY, PARP14, SLAMF8, SLC15A3, AGPAT3, CYP2U1, KIF1B, ITPKA, ELAPOR2, ZFP37, SNAP47, PRSS8, RO60, SOCS2, PDGFRL, ANGPTL3, VEPH1, GP1BA, RNF19B, TOM1L1, SVEP1, MFSD2B, RGN, BCL2L1, AHR,
SKIDA1, KIF21A, LCN12, LIN28B, TGFB1I1, KCNAB1, ATXN7, CDK14, ARMH4, OAZ2, FCGRT, SLC26A1, IRF8, CTSL, SNAP23, DIO2, EFNB2, COL4A6, RBPJL, ITPR1, SIAH3, SLC24A5, CAPS2, ICAM1, CPNE6,
PLAG1, NDN, TTC39B, SRXN1, NCOA7, FGGY, BST2, CAVIN2, ARHGEF26, SEMA6C, VEGFC, RAF1, ALDOC, EPHX2, DUSP26, PDLIM1, CNKSR1, MEIOB, PLXNC1, MFHAS1, ATF3, BEX4, DNAJA4, GATAD1, CLEC12B,
IL18BP, ADAM22, LRIG2, ZCCHC12, PGAP4, PRR5, FLRT1, ARMC3, RAB13, CRYBG1, INSRR, LRATD2, CCRL2, RARS1, DNAJC18, CARHSP1, STON2, SNRPN, PTPN14, IDO1, FOXA3, GIMAP8, RBFOX2, ANK1, PDE1C,
TOX4, YES1, NEO1, MXD1, STARD13, DUS2, HERC6, PSME2, EFCAB14, USP25, MYOF, CD200, PTN, SMIM1, TENT5C, PAK3, RMDN3, NUDT12, EIF2AK2, FRMD4B, ADD2, TMEM170B, CLDN10, NPDC1, SBF2,
MAPK12, GJA1, DOCK6, NEURL3, SAMHD1, CDC42BPA, FPGT, CD55, SELP, PPP2R2A, ADGRG1, BEX2, PLAGL2, RAB29, ZFP1, RFFL, CCN3, IL4, NOL6, TNFSF13B, TNS1, DIXDC1, PPP1R12A, ZNF462, ECM2,
CAVIN1, SLC25A42, ADGRD1, CFAP54, NMT2, CDC42BPB, PPM1H, SHROOM3, SFMBT2, KIAA1958, GTPBP2, MRTFB, RNF32, CFAP251, GATA2, CFTR, AFDN, COL1A2, PLSCR4, EXOC3L4, SFRP2, DUSP3, UVSSA, MTSS2, ASPA,
PROS1, PROM2, SKI, TGM1, NRAS, PLK2, DSTN, APLP2, SNX10, YTHDC1, ANKRD31, SLC6A15, SORBS2, SP100, CRYZ, PDE2A, TMCO4, CCDC150, CCDC160, DLL3, SEC14L2, CIITA, MAF, CREB3L4, HPN,
DIP2C, NDRG4, ASB13, TRPC7, EEPD1, SAMD9L, PLGRKT, PSMA8, PPA1, RSBN1L, TNFRSF25, SYCE1, ALKBH5, MRPS34, METAP1D, ZC2HC1A, SPACA6, FGD5, SCARF1, PPM1K, STAT5A, DENND2D, ZC3H6, APBB1, TNFRSF11B,
RHBG, PMEPA1, PRDM16, LARP1B, VCL, CFAP144, MAGEE2, PAFAH1B2, DPY19L2, HORMAD2, CYP4V2, CXCL9, VPS37D, NKAPL, MYO5C, ARRDC4, RAB38, SLC9B1, LEPROT, MYH10, KLHL13, PRPF31, PDE5A, SPRED1, TRMT1L,
SLC44A1, STAT2, MEGF11, SLC39A13, HEG1, PRR5L, IL6ST, WFDC2, CCDC25, BTC, PBX1, VWA3B, PDGFD, SLC52A3, BMP8A, TBKBP1, DEPTOR, WDFY3, SP4, ABCG2, ZFTA, RBP1, ST3GAL1, DNAH1, CLEC14A,
ADCY1, DAXX, PLS1, RINT1, TIE1, SPIN4, GDF3, MSH4, PFKFB3, MAP1B, MAP2, C1orf210, TLCD5, EPS8L2, BGN, ACSL6, PORCN, TXNIP, TLR2, APOL6, TTC23, RPS6KA6, TSPYL4, DYNC1I1, ENPP2,
NDRG2, APBA1, NUDT13, ZSCAN26, SNX6, CALHM5, RORB, MMP16, PRKD1, CHN1, IL15RA, SLC38A3, NPAS3, IGSF9B, ZBTB20, N4BP1, MAJIN, IFT43, MAMDC2, LTBP4, EDAR, POLM, CYSLTR2, PLXDC2, FAM241A,
CPEB4, LPIN2, DUSP10, FLYWCH1, ZNF354A, YAP1, PTGFRN, SMIM43, GPR21, GP9, GPX8, NUPR1, TSPAN8, FSTL1, ANO9, CD302, ELMO2, FAM78B, PHACTR1, CALML4, PLP1, USF1, CA7, MB21D2, CCDC146,
NRK, EFNA1, PRKN, LYSMD2, HIVEP2, ADGRF3, OCLN, MUC5B, VCAN, CDH12, GPR173, NADK2, CSF1, CD9, PLCB1, SSPN, PDE10A, ZNFX1, MYD88, PNP, C11orf65, OPHN1, GIMAP4, MTMR7, BBX,
INSL6, RAB40B, ISLR, PRKCQ, FRMPD1, ITGB3, NT5C3A, PEX11A, FBXO9, HOXB9, FHL1, CCDC141, LIF, NEU3, PARP12, ERAP1, SLC37A1, UNC13B, PIK3R1, ASNS, UBD, PDGFC, HSPA2, ZUP1, SH3BGRL2,
GCHFR, MED12L, TNNI3, MUC1, RNASEL, CFAP74, EPB41, RIPPLY3, FLRT3, HSPB6, FKBP10, CPM, CHIC1, RNASE10, EEA1, HMGN3, ZMAT1, UNC5CL, METTL24, PDK4, STX12, KCNE1, IRF1, SOCS1, TUFT1,
RYK, EIF4E3, CALR3, PPP1R9A, IFIH1, AMPD2, ZNF112, TCF7L1, RBM11, IGF1R, PDE6H, DIPK2B, SCRN3, WARS1, ERP27, SLC16A2, DCBLD2, SYNE2, TREML2, ISOC1, PLCL1, MEGF9, CYP26B1, SELENOM, CSAD,
KCNK5, VILL, GUCY1B1, VIPR2, TM4SF1, PLEKHA5, ST3GAL6, B4GALT4, B3GALT1, MEIS1, SLC12A2, C19orf12, FZD8, SLAMF1, SDSL, CARMIL1, COL20A1, TMOD3, P2RX1, TASOR2, TLCD4, CHRNB4, SAMD12, CDKL5, MYLK,
BIRC2, PARP10, CNKSR3, PLA2G7, VCPIP1, PPIC, UBE2L6, QTMAN, C8orf33, MPL, GPLD1, MCTP1, TUBB4A, DCBLD1, HK1, STX7, UTRN, TNFSF10, ZBTB5, ARHGEF16, MINPP1, MARVELD2, CRYAB, TNS2, TFPI,
TLR4, PXT1, F10, MFAP2, CPLX2, CTTNBP2NL, UPP1, RFC3, MPDZ, SLC14A1, SLC18A2, DTX3L, GLIPR2, TNFSF4, PFKFB2, TEK, GPC1, GNL3L, CFB, ETV5, NOXA1, ENPP4, LOXL3, TSPAN12, ENPP5,
BRD3OS, CADPS2, RNF139, IL27, POFUT3, MTCL2, TMEM271, EPB41L4B, STXBP1, TAPBPL, TRIM47, COL16A1, PRKAA2, MLLT3, ICA1L, C3orf70, LSR, FYRD1, CGN, ITGA2B, TMEM163, DHX58, NETO2, FSD1, IFIT2,
CCDC112, PBX3, STXBP6, BLVRB, CLU, RNF213, PLCB4, EHD3, ISG15, CMTR1, SH3GL3, XK, BCL3, RNF125, BAG3, OLFML3, ASB4, SERPING1, TDRD7, LMNA, DRAM1, RNF115, NAB2, CCDC190, MYO1E,
CSGALNACT1, LGR4, POLR3GL, FAM110C, NMI, DNAJC12, TFR2, GSAP, ALDH1L1, DLG5, CALHM6, RAB19, RAB3IP, CREB3, TRIQK, RNF114, CDCP1, MYCN, RAB27B, UBL3, ARHGEF12, RAI14, NFIA, C14orf39, PCLO,
SH3BP2, PRICKLE1, CMPK2, TRO, CDKN1C, ITPRIPL2, PLS3, GFPT1, PPP1R3F, C6orf141, DOCK1, MLKL, AFM, ADHFE1, TRPM5, FEZ1, IFRD1, C19orf67, TTC21B, TRAPPC8, CHRDL1, CX3CL1, ERC1, CYYR1, NDRG3,
GNB4, ARL4A, IL40, PYGM, OPLAH, PRXL2A, STXBP5, PLPP3, ARPIN, TMEM204, G0S2, SPO11, PARP3, FBN1, CUX2, FETUB, PKN3, MELTF, GUCY1A1, PF4, ATP6V0E2, GNS, MAML2, ETV2, RHCE,
SPTA1, ADAR, TUT7, USP54, PRKCA, GALNT5, ENAH, CASK, VNN1, CCDC126, SLC4A8, LYPLAL1, CDC42EP4, ZNF354B, ZNF23, PJA2, TMEM87A, TEX14, MPZL1, ITSN1, SLC25A21, GLIPR1L1, YOD1, SAMD15, ASPH,
LDB2, CAMK2D, GPR152, VMP1, CLIC4, PALS2, YTHDC2, S100A16, GATA3, CTNNAL1, PWWP2B, TRPC6, MAGED1, ATP8A1, STX1B, USP44, PARP11, KLF6, NCKAP1, PARM1, SQOR, MMRN1, PKD2, PKLR, HS3ST1,
TWIST1, ZNF711, GGCT, TCF7L2, TGM2, OSMR, FAM237B, TNRC18, TGFBR3, ART4, STX11, LHCGR, PLEKHG1, SPIRE1, C1orf116, TMEM106A, HOMER1, CHCHD7, PLEKHB1, KLHL4, DHH, DNAAF3, TBX4, LPP, CPNE3,
CLIP3, SEMA3G, SHROOM4, CCM2L, POU3F1, C9orf152, GNG11, PIM1, CDR2L, MID2, INPP4B, JAG1, TNFAIP2, TREX1, RIC1, HACD4, KARS1, MPPE1, SETDB2, ACOX1, NEB, RGS1, HTR2A, MAOB, GSTT1,
ELAVL4, PTPN21, SERPINH1, CPT1C, TUBB3, TMTC2, ALOX12, SYCP1, IL9R, WLS, HDAC11, MYOM1, TMBIM6, ROCK2, OBSCN, ELAPOR1, THRB, RUSC2, NPR2, ETNK1, CCL19, PTK2B, FAM171B, RTP4, RUBCNL,
PCDHGC4, TRAF5, ZCCHC14, SMYD3, IGF2, HEATR5A, LAPTM4B, ATP1B2, IRF9, LEP, POU3F2, SYDE1, IL7, HS2ST1, MITD1, PRNP, DENND4C, CPOX, SLC46A3, SLIT2, RAB39B, RAVER2, KCNJ2, CCND2, CLEC7A,
PSMF1, XDH, HTR2C, CERS4, SDCBP2, SLC38A5, BATF2, TBXAS1, TOR3A, ECSCR, UBL7, TBK1, ACR, KAZALD1, TMEM53, ST6GALNAC3, RPRM, STAT1, RSAD2, EXOC6B, IKZF4, GPER1, RRAS, RSPO3, ANXA7,
PKP4, SLC18B1, CLCN5, GLS, TRIM56, GOPC, APOE, NLRC5, MTNR1B, LIPH, UGCG, RBMS2, FAM241B, MPP2, MECOM, SPMIP6, NAV2, RUNX1, SLC9B2, RHAG, CD38, TUBB2A, TMTC4, GNAQ, PSMB10,
M6PR, FAS, CYTIP, RND1, SCLY, RHOF, STXBP4, DST, HOXB5, NIPSNAP2, ANK3, SH2D6, FXYD1, LAMP2, NAMPT, IGF2BP2, ZCCHC3, PSTPIP2, MCF2L, ANKRD66, LDHD, APOBEC4, USB1, BMP1, FGF9,
PFN2, ST7, VAMP5, EVA1A, ABCC5, RPL3, TASOR, SPSB1, CD247, GNAL, EZH1, IGF2BP1, ADCY4, PDE9A, DENND4A, NSG1, TC2N, LAP3, FCGR1A, STAT3, CASTOR1, MYCBP2, SLC31A2, SPMAP2L, USP46,
DSG2, MYO1D, CHD7, CHST15, PCBP3, LAMA4, RUNX1T1, JAM3, DLL1, CYP4B1, NPR1, ERN2, NCEH1, VDR, RND3, NUB1, SORBS1, FNBP1L, RGCC, OBSL1, F2R, ZCCHC18, FOXN3, GHRL, CAMK2N1,
P2RY1, GRB10, SH3BP4, RASGEF1B, ZBTB38, SLC25A28, BRDT, C1QTNF6, SAMD14, PRKG1, CDC42EP5, GDA, AKT3, ENTREP1, RILP, MGST2, F11R, STX17, PLEK2, CTSO, ABCA5, JAM2, SLC8A1, PSME1, NBEA,
CTTNBP2, RNF31, PKIA, NINJ2, RHCG, CPNE8, CTTN, ZC3HAV1, TCF15, BCL6B, NUDT9, C1orf56, FNDC4, SEMA4B, SETBP1, APOBEC3H, NRG1, TFEC, CD84, CFAP46, CD274, AMPD3, PALLD, DSEL, CREBL2,
TRAFD1, IDNK, SLCO1B3, TAPBP, TMEM100, VWF, GABRD, NOD1, TLR3, NRBP2, LRRC66, SPESP1, UBA7, TRIM21, AVPR1B, ADAMTS6, SMIM40, TGFB3, AMOTL2, HID1, PLEKHG6, ECM1, AIDA, SGCE, ZDHHC17,
IZUMO1, CD248, TRPM4, EVC2, PSMA1, PACSIN1, GULP1, DDR1, FOXH1, HIVEP1, RHOBTB1, CISH, NEDD4, CCDC68, SORD, IFI35, BMERB1, MAGED2, SELENOW, MAU2, MYO6, ARHGAP31, PLA2G4A, ELK4, AP3M2,
NRIP2, CRACD, KALRN, DIAPH1, GPC4, SGCB, REPS2, EDA2R, INPP4A, PPP6R2, BMPR1A, HELZ2, CATSPERG, PDLIM5, APP, INHBA, ARHGAP29, SOX6, ICA1, AEBP1, IGF1

Decreased expression (1453):
KIF20B, SEMA3D, BPHL, CHAF1A, KLHL24, FMO4, RFX1, PLD4, HJURP, OXCT1, IRF2BP2, ARL2BP, SHLD1, PRMT1, CD79B, SLC66A3, CNOT6L, NEDD9, ANKRD13A, HELLS, BZW2, CAP1, SELPLG, HLF, RASA3,
ARHGAP18, MEF2D, AIF1, IER2, TWF2, DOT1L, MIDN, KNL1, ASRGL1, BAIAP3, RRM2, RALGPS1, FANCI, DNAJC6, BRI3BP, JPT1, ARHGEF39, ID2, DPP4, COPE, SVIP, FAM107B, TICRR, GMIP, H2AZ1,
TACC3, SLC26A11, CENPS, BANF1, FGD2, S1PR3, EIF4A1, TRH, PPP4C, BORA, CBY1, CENPW, AK4, TBC1D10C, NPM3, SPC25, STMN1, ITGAM, CD300LB, TTK, BKGD, ZYX, PPP1R18, SEMA4D, CTXN1,
TPX2, PIP4K2A, GPR65, PITPNC1, INPP5D, FANCD2, GPRIN3, MRPL12, NUDT7, CLEC4D, SSH2, ATP5IF1, CCDC18, UBE2R2, ARHGAP32, PRKCD, CAMK2G, SH3BP1, MAP3K5, NEFH, BPIFC, GM2A, TTF2, MPND, SFT2D1,
STARD3, RANBP1, TOB1, LRRC8C, AFP, SWAP70, SPDL1, CIP2A, IL7R, SMIM7, PEX11G, DLX4, ANTKMT, ALKBH7, TIPE2, LAYN, TET3, LAG3, ETFB, EIF6, SLC68A1, GAS2L3, ZNF608, FPR1, CDKN1A,
EXOSC5, RASSF4, EVI2B, GRAMD1B, CST7, CUX1, RPS9, CDC45, PADI2, SCUBE3, SWI5, IPCEF1, SHMT1, C6orf118, NDC80, SLC29A1, GLDC, CHST11, GRAMD1A, DPCD, KYNU, ACADS, RPS6KA1, TYROBP, MAP2K6,
IDH2, SREBF2, SSR2, CDK2AP1, BFSP2, BIRC5, GLUD1, RPL3L, MACROH2A2, SCARB1, UCP2, SF3B6, CEP128, OSBPL5, FUT7, NCR1, CENPI, DSN1, ZNF831, PAX5, KMO, PPFIA4, ABCD2, TSPAN5, PSMC3IP,
CD52, MCM2, RASAL1, HAVCR2, HSD17B1, LCA5, UQCC6, ASPRV1, PEX13, SACS, INTS11, TAOK3, SERF2, GPR55, P2RY6, SORL1, ERCC1, PARD6G, STAB1, DTYMK, NUF2, KCNG1, SEPTIN11, MYL12B, SNF8,
DRC7, COPG2, CCNF, CX3CR1, TMPRSS4, FCHO1, DPY30, ENDOU, TNFSF14, GYS1, GGTA1, CNTROB, PIK3R2, TMEM107, NRROS, EMID1, ADAM15, PEAK1, CDCA7, GJB5, MACROH2A1, PSRC1, PALM, NDUFS8, LPCAT2,
CHD3, TACC2, TMEM97, PRELID3B, JAKMIP1, PLEKHG3, ZC3HAV1L, MRPL36, LBH, TASL, IGLL1, ICOS, MPP4, UQCRQ, CDCA8, CSGALNACT2, SLC39A6, GOLM1, GTSE1, MIS18BP1, FOXM1, LAPTM5, NLRC4, MYO1F, CALM3,
FOXO3, HSPBP1, CHCHD4, PPIL1, NT5C, P2RY12, GAPDH, RAB3IL1, CCR7, USP1, KLK8, LGMN, MS4A2, PBX4, EPHA7, ANP32B, PKMYT1, ARRB2, TPM4, SSR4, B9D2, DNAJC15, ANAPC15, CCL5, SLC18A1,
SGO2, WDFY4, CDK2, MCF2, SERPINI1, KCTD12, EBF1, PRTN3, TAF9, ANXA2, ADI1, TMSB10, TES, GAPT, RUNX3, SNRNP40, SACK1D, CXCR3, YWHAQ, CARD6, RREB1, TSPAN2, CFL1, DOCK11, NDUFB11,
SHISA8, NLRC3, THSD1, MEF2C, SNRPD2, CENPM, ACOT7, AGFG2, RAD54L, RDH12, KCNA3, RALGDS, ASPNAT, AIF1L, MAP4K4, SRL, XRCC6, FASN, TRPM2, SERF1B, DYNLT2, MAN1A1, SNRPA, EGFL7, RABGAP1L,
CD27, COX5A, SGPL1, MYO1G, GRK2, CSTB, LYPD6B, CKB, NUTF2, IP6K2, SH2D5, FLNA, PREX1, CEP164, OSER1, CCL22, UST, NAP1L1, GINS2, SIGMAR1, ARPC3, PRSS57, FRAT2, MSRB3, LTB,
STN1, IGSF6, SPAG5, DLGAP5, ARHGAP30, CCNA2, PGM2L1, SNRPG, ANTXR2, POU2F2, SGO1, EGLN3, GMNN, MDGA1, HHEX, UQCC2, PLXND1, OTOS, PLEKHG5, PPP1CA, HLX, BLOC1S2, FUCA2, ITPR2, DOK2,
XCR1, RNF149, TIPIN, RGS19, TNNI2, LRRFIP2, CD34, B4GALNT1, COX6A2, CD160, CEBPA, E2F8, RGS11, ALOX5, CCDC69, FMNL3, MRGPRE, CEP55, FKBP3, NFIC, XPC, CSRNP1, CNGB1, SNN, MSH6,
IL16, MKS1, PRC1, PGK1, ADCY7, CRACR2A, PRMT2IP, POLA1, GPRC5B, RFC4, NUDT1, DGLUCY, FNDC7, CALHM2, CYCS, CHEK1, NCF1, CCNB2, AP3S1, NECTIN2, CENPO, TRIM35, SESN2, CBX8, RNASE6,
CSF3R, TLR7, TKT, GPR34, OCIAD2, SMARCD2, CYFIP2, CD6, TNFAIP8, ADAM8, SRPK1, IVNS1ABP, ANKRD22, DUSP2, CDCA4, LSM4, MGAT5, ULBP1, KIF23, PDE4A, NCS1, MMP11, CD72, CDCA5, SKA1,
ARHGAP9, CLEC12A, ADGRE1, CHSY1, SASH3, PLEK, SNTB1, ST6GAL1, SPOCD1, SLA, ESCO2, LCP1, C1QC, RASGRP2, CAMK2A, HROB, DPYS, RAD54B, CMTM7, RAD18, CDK19, CKS1B, C1orf162, DIP2B, BATF3,
ZC3H12D, ARL4C, ATP5MG, DNASE2, COXFA4, TAF1A, MPHOSPH9, KCTD1, KIF5A, LPXN, ARL11, NFAM1, PGLYRP1, PSMB5, EMD, SLC29A3, SLC35H1, QPCT, FAM111A, PRKAB1, TEN1, ORC1, ZNF22, DEPDC1, GCSH,
SGSH, GMFG, UMPS, NAAA, RPS15A, PADI4, RGS2, TMEM150B, MOGS, SV2A, TCOF1, VPS18, PIK3C2B, MICAL1, SLC67A1, WBP1, AIMP2, KIF4A, BAHCC1, PLD6, SELENOH, ZFP62, BAZ1B, MOB3A, FAM78A,
CCDC34, RILPL2, IL12A, CCDC12, ARMCX4, PLBD1, MARCKSL1, AURKB, TDG, CD33, RTN3, LRP5, KGD4, CEP72, TMEM256, CD53, ATP5PF, TUBA1C, PCNA, LRMDA, GFOD1, CCDC88C, LSM2, FAM167A, SPNS2,
GSTO1, MRPL33, COX6C, NDE1, SUCLG1, LAGE3, YPEL2, ZFAND5, NUP43, CDK6, ACCS, CFP, TAS1R1, SLC25A5, GUSB, PAFAH1B3, RBFA, CABLES1, KNSTRN, HNF4A, GTF3C6, SLC39A11, MCM7, SLCO2B1, ADD3,
CD48, ZBED4, TREM1, PXYLP1, AGPAT2, ANXA6, CEP85, P2RY14, SEC11C, SKA3, CD74, THOC6, NCAPH, GIT2, RPL27, ARHGEF18, GAB3, CTCF, FAM117A, CARD19, MBLAC2, TACSTD2, SLBP, MKI67, UNC93B1,
FCHSD2, FKBP2, ADGRG5, OLFM1, RTKN2, RFTN2, BUB1B, DUT, KIF18A, CHD9, RPS27A, NMRAL1, SLC12A6, KRTCAP2, ATAD2, SLC6A6, LAX1, SPECC1, GALNT6, SSTR2, ELK3, LMBR1L, TBC1D9B, PYCR3, CYP2F1,
SIPA1, MAD2L1, SPINT1, GGT5, S100A11, GALK1, TNS3, TBXA2R, PASK, MGAT1, CKAP2, RPA3, NME4, DNMT3B, IDH1, CCDC85B, DUSP5, TNFSF8, CD93, H3C13, SEPTIN9, GNG2, MRTFA, EDARADD, UBASH3A,
RPL36AL, TMSB4X, ACVR1B, CDT1, SNRPD3, VPREB3, MAST3, MAP3K19, ATP5F1E, IDH3G, RNF144A, TGFBR2, GNPTAB, CASS4, CIB1, PGAM1, TGIF2, DBT, LRR1, PLK4, STIL, NDUFB8, SPI1, CDC25B, HLA-DMA,
HLA-DOB, MCM8, TUBB6, SCIN, EEF2K, PDGFRB, TMEM144, PCP4L1, EME1, RPL34, ZNF366, TUBA1B, POLE4, TMEM215, TUBB, SPTSSA, MAPRE2, HNRNPA2B1, NSG2, PCK2, CD24, FMNL1, GFI1, LYL1, ABHD17B,
RNF157, TAF15, NINJ1, HSH2D, CKM, LRCH4, GTPBP4, GPSM1, TNFRSF18, KLHL21, TARDBP, OTULINL, TRAM2, GPR33, AAGAB, BCKDHA, N4BP3, EVL, TCF19, DDAH2, SMIM10L2A, NAPSA, DTL, PLA2G15, PARVG,
LRRC75A, IFI27L2, MTFR2, ZNF703, SPC24, ETHE1, RPLP0, TUBG1, PTGER2, CARD11, ATP5F1C, ASS1, UNC119B, ELF1, CNN2, RRM1, WDR6, PPIA, DOCK8, ENC1, SEMA4C, DNPH1, GPC3, RPA2, PLEKHO1,
TEF, TRERF1, RPS14, MPC1, ACTR3, CD79A, MLLT11, C2orf69, MPO, ORC6, MAP7D1, HINT1, LZTFL1, IL10RB, HCST, LYST, GAL3ST1, C8orf82, UBE2C, LY86, ZNF146, CD96, FSIP1, ARHGAP6, WDFY2,
CXCR4, G6PC3, RPL15, CHST12, TRPV2, NXT1, FBXW4, CRIP1, ST8SIA4, ZAP70, CDCA2, SLC46A1, POC1A, LCK, CYB561D2, TOMM5, VCAM1, MCTP2, FBP1, SLC38A1, TEC, SNX29, STARD5, TMPRSS7, WEE1,
INCENP, LGALS3, LDLRAD4, IL15, EFCAB11, TSPAN6, ARHGDIB, SATB1, CCSAP, PLAC8, SLCO3A1, POLE2, LY6D, TIMCC, SEPTIN6, ALAS1, RPL39, RASL12, SAE1, RFC2, SF3B5, ALOX5AP, KIF14, PANX1, HNRNPH1,
SH3BGRL3, DEPDC1B, CENPN, RPTOR, TBC1D31, PTPRE, RNASE12, ARHGEF3, EVI2A, BCR, RAMP1, TIGAR, BTBD6, PHGDH, HDC, IL17RE, PAG1, PPP2CB, DEF8, P4HB, BAZ2B, RUNX2, CLSPN, HLA-DOA, LTC4S,
DTX4, CDC6, HMGB2, GPR160, MMP2, PARP8, STOX1, CXXC5, NPC2, CLCF1, GSN, MEI4, MRPS21, TESPA1, GPX1, APEX1, HAGHL, USP22, MCM6, PBK, REEP5, LFNG, ITGA4, BMAL1, IL17RA,
TGFB1, SLC16A11, SPRING1, PTGIR, DDX4, BOK, GCNT2, POLQ, CLEC4E, ACAP1, MXD3, CDC25C, TROAP, HMGN2, CDC20, EXO1, LIPA, CASP3, LIPT2, SLC35D3, GNA14, GNG10, GPR132, B3GNT8, CEACAM16,
SCAF11, HNRNPAB, DNASE1L3, STAP1, EXOSC8, IRF5, TEDC1, RAG2, PALD1, MTA3, GCSAM, POSTN, TMEM38A, RHOG, RPL10, APOBR, PTGR1, LAT2, RAB44, TENT5A, F13A1, FIGNL1, PARP16, MAZ, LAMTOR4,
CD180, PAQR5, TNF, FBXO5, VSIR, POLR1D, DOCK5, NEIL3, EWSR1, HPGDS, TTYH2, RASAL3, ARID5B, CDK4, CSF1R, VAV3, ITPR3, BTK, JCHAIN, MRI1, IER5, PIGT, CYP11A1, SASS6, KIF17,
UHRF1, DYNLL1, RP2, RIN3, IFTAP, CTSG, ATOX1, ZDHHC3, NHP2, RNASEH2B, TSPAN32, ZNF704, ECT2, KIF21B, SYTL1, MUTYH, MAP7D2, RMND5B, ORAI2, CDK1, AUNIP, RCSD1, ITGB7, RPSA, RPL22,
PLK1, PSMD8, ACTG1, ITGB1BP1, CHAF1B, DMAC2, FANCB, KBTBD11, CENPK, DNMT3L, MAGOHB, SDC1, SMIM3, MCM10, CNOT8, PIK3R6, CD244, SNX20, SGSM1, RAC2, ASPM, PALB2, SLC22A3, TMEM39B, SMIM5,
SELL, RBM3, SLC43A2, RACK1, PTPN7, MILR1, TUBA1A, SOX4, CORO1A, COTL1, SNRPD1, HK3, CHCHD1, SMC4, LSP1, ITGB5, CHDH, IMPA2, ATP6V1F, SNRNP25, DCTPP1, HAT1, STK17B, KMT5A, IL6R,
IER3, WDR45B, MYB, CTSS, TALDO1, SUMO2, LRRC25, ANLN, TMPRSS3, KNTC1, NPC1, ERCC6L, CENPU, CCR1, ATP6V0E1, GLIPR1, UCHL1, SPNS3, METRNL, CKAP2L, CA9, ASF1B, SYNCRIP, CSK, FABP4,
BTG2, CDC7, CORO2A, DAP, TNFRSF21, UBQLNL, SMOC1, TIA1, MACF1, WDR90, RAPSN, TCERG1L, ALPK2, CCR2, SPIC, KDM8, TOMM7, LIMK1, LHFPL2, H3-3A, PTEN, DERA, C12orf75, ANKRD28, TNFAIP1,
H2AZ2, OIP5, TMEM223, ADGRG3, FXYD5, MGST1, PHF14, CGAS, BSN, VCF1, PCED1A, SEPTIN1, CD7, YPEL3, TRAF3, TMEM265, ARHGAP15, P2RX7, CACNA2D4, NASP, LTB4R, SHCBP1, CPA3, RAB7B, CHTF18,
HVCN1, TTC13, CENPA, ANO10, LGALS1, FDPS, ALS2CL, REST, TOP2A, CD300A, NKG7, MLEC, UCK1, KRT80, PLAUR, TM6SF1, MXD4, MEX3B, ADH5, RNF130, COLGALT1, PRG3, RAG1, STK10, SLC27A2,
SESN1, AFF3, FKBP4, ATAD5, MYL10, PAN3, APBB2, CBFA2T3, ANKRD10, CREB3L1, APBB1IP, TGFBI, CKS2, AKAP12, IL20RA, CHTF8, RTL5, CYTH4, BCLAF3, SYK, SLPI, ERLIN1, RPL18A, ARHGAP11A, CALM2,
HIGD1A, GPR45, PRKAG2, MZB1, KCTD10, KLHL5, NEURL2, RBM47, NATD1, S100A10, OAZ1, TGIF1, RPS3, ANGPTL4, KIF22, ORMDL1, P2RY2, MCM4, MCM5, TYMS, TPRN, PRIM1, CLNK, REV3L, EED,
PSMB3, TMEM156, PSPH, GNG5, NTPCR, FAM216A, TECR, VIM, ANKLE1, BRD3, POLD3, HP1BP3, PSMG3, MOB2, SUN2, IKZF1, CAMKK2, CDCA3, IL17RB, VPREB1, GZMB, DHRS3, CORO7, LSM7, FCER1A,
MSRB1, ABRACL, INPP5B, RNF150, HMGN5, CD226, RPS18, PMF1, EEF1B2, NHSL3, SLC17A9, C3orf52, SIDT2, TK1, TST, HAUS5, JAML, ARPC2, TIMELESS, KIF15, POU6F1, TIFAB, LIMS1, SLC35B4, NCF4,
RCC1, CD2, CCR3, FABP5, IMPDH1, NMNAT1, CFC1, SINHCAF, MC5R, PARD6A, CKAP5, NUDT14, PACC1, PIGX, CHN2, ADSS1, CD68, C4orf46, MPST, KIF11, NSMCE1, TRIM16, SIVA1, CDS1, ARAP2,
NEMP2, ITGB2, PIF1, ARHGAP45, CENPF, TRIM13, EMP3, BTLA, PLP2, SLAMF7, ARHGEF4, DNTT, SNRPE, ATP1A3, ANXA1, SSBP1, PMAIP1, CALR, ATP8B4, ZNF775, UBXN11, HMMR, IFT57, MELK, DUSP6,
NDUFA13, BAZ1A, FLT3, NR0B2, NCAPD2, USP2, PTMA, LASP1, POLD1, TMEM258, H1-1, CD37, MRPL42, CBX2, GRAMD4, SLC2A6, MYC, GATAD2A, NHERF1, SMARCA4, SMAP2, C1QB, AKNA, SMARCC1, AKAP19,
PRDX2, SMC2, KIAA1671, RNF220, XTBD1, ZMIZ1, ITGAL, IL1R1, ELANE, CBX1, TCHH, SH2D2A, DYNLRB2, CDKN3, BRCA1, SLC45A3, EGLN1, NRM, PCLAF, PSTPIP1, CIT, BLNK, CNTRL, CEP192, SLAMF6,
PCGF1, ZNF362, CCNB1, MLLT1, BPTF, TIPE1, RNF13, ZNF217, ERH, POMGNT2, PRR11, IL10RA, ECHS1, SHMT2, EPX, DEDD2, ZNF782, RGS10, NDUFA1, LMNB1, LIG1, GLTP, FGF3, EPB41L3, H2AX,
FAAH, ABCA2, ELOVL5, PARK7, RAB31, PIK3R5, RAD51AP1, SLC25A37, ADGRL4, UBE2T, PET100, TMPO, KIF20A, DMWD, EMP1, DSCC1, HNRNPL, PIMREG, IGFBP4, TMEM171, SOX12, HCAR2, BAIAP2, MAML3, REL,
RAD51B, ACTN1, PLCXD2, RPP40, CD320, BIN1, HIRIP3, ARPP21, PPP1R14B, TXN, MN1, PLPPR3, CAMK1D, ITGA2, SEC61B, TTC7A, ADAP2, ARSB, VLDLR, IL2RB, NDRG1, RAB5IF, PTGDS, HPGD, NCAPG,
SYCE2, RINL, IFNGR1, GZMA, HAUS1, LSM3, PSAP, POLE, DIPK1B, CDKN2C, RXRB, DHFR, ID3, LY9, CSRP3, BTNL9, NUSAP1, UBE2A, CEP19, NUDCD2, SGK3, SH2B3, HAAO, DNMT3A, C1orf54,
CENPP, TMEM17, TEX9, IQGAP3, FES, PLCG1, HDDC2, E2F2, ERP29, CLIC1, ING1, RASA4, RASSF9, SLC9A9, RELT, TICAM2, FYB1, KIAA0930, CENPE, AURKA, MIF, TOB2, HDAC7, ARHGAP19, DEPP1,
BCL2L11, KLRK1, KIF2C
